Organism: Homo sapiens
Source: Harmonizome dataset Tahoe Therapeutics Tahoe 100M Perturbation Atlas
Set type: drug perturbation
Association: gene-drug perturbation associations by differential expression of gene following drug perturbation
Measurement: gene expression by RNA-seq

Increased expression (100):
HSP90B1, MDM2, PALM2AKAP2, HDAC9, SERPINE1, PLAT, IGFN1, EGFR, KCNMA1, ANKRD11, NAV2, CALR, PODXL, HIVEP2, PTPN14, GOLGB1, AKAP12, SPTAN1, TPM3, TPM4, HERC4, AHNAK2, MYADM, BCL2L1, ERBIN,
ABL2, GOLGA4, SEPTIN9, PRKCE, EEF2, FNDC3B, ASH1L, RABGAP1L, SMYD3, PRKAG2, DOCK5, LAMC1, E2F7, NR3C1, OPTN, SRRM2, ASCC3, CDH13, CD99, NFE2L1, NIBAN1, CDC42BPA, AKAP9, ASPH, ATP13A3,
RND3, IL6ST, KLF7, DST, ITGA2, ETS1, CAMSAP2, MYH9, SETX, LDHA, PPFIBP1, TXNRD1, VOPP1, ANXA2, BTBD10, MSN, BPTF, DSPP, PTPN12, ICE1, DNAJC3, ANKRD30B, PDIA6, B2M, L1CAM,
MED13, LYST, TANC2, SMG1, SET, PDLIM5, UAP1, ABCA1, SPTBN1, AFF3, DOCK9, MCTP1, PCLO, ASTN2, XPC, PPM1D, AAK1, PRRC2C, XKR6, REST, P4HB, NCOR2, JMJD1C, NEK7, CD44

Decreased expression (100):
ADAMTS6, TMSB10, ABI3BP, ZC3HAV1, FBN1, COL8A1, RIGI, DLG1, CACNA2D3, NAV1, AHNAK, SOD2, THBS2, SEMA5A, KCNQ5, IFIT3, IFIT2, HSPA5, MEIS2, COL5A2, COL5A1, MT2A, SPARC, FN1, SAMD9,
PRSS23, TMSB4X, FSTL1, COL1A2, PGK1, LOXL2, SERPINE2, IGFBP3, MSI2, SLC5A3, MX2, PTMA, P4HA2, SCD, RPS6KC1, FNDC3A, DIRAS3, SLC8A1, MAP4K4, DKK3, IFIH1, TPT1, S100A10, SLC38A1, ANKRD10,
SOX9, ITGA5, TRIO, SPAG9, MARCKS, HLA-B, BHLHE40, COL4A2, OASL, TAGLN2, NT5C2, CAVIN1, SORBS2, WARS1, AEBP2, JAZF1, SUCNR1, SSBP2, HLA-C, LOC112694756, HILPDA, NUCKS1, IFI16, KDM3A, TEAD1,
LRRC17, TNS3, GNAS, DPYSL3, COL3A1, TRA2A, PSD3, ERO1A, PARP14, PCDH7, S100A4, CAV1, PDE4D, DDX60, MT1X, DDR2, ACTG1, FRMD4A, IER3, HIVEP3, CUX1, PIAS1, IFIT1, CBX3, VDAC1

Set: Lipoic acid_A-172
Lipoic acid perturbation in A-172 cell line (Tahoe Therapeutics)
